GSE152441,GSE152442 7 V 2 FOLIC ACID HUMAN
Homo sapiens, Enrichr library RummaGEO DrugPerturbations 2025

Study: GSE152441, GSE152442
Set type: genes differentially expressed after treatment with a drug or compound
Resource: https://rummageo.com/

Up-regulated or higher (781):
ARHGAP26, GRIPAP1, SCCPDH, TMCO4, BCL2L11, MCUB, CSF2RA, CALM1, PRKCSH, SIRT2, TXNRD3, CAPN2, ACYP2, TRMT6, APOLD1, LMO1, H6PD, SPRY2, TOX4, LFNG, ADGRA2, IQSEC2, BSDC1, ALDH9A1, PABIR2,
ADA2, ABCA7, PPT1, SLCO4C1, HECA, MYLIP, PCBP3, PFKFB3, RCBTB1, WDR91, TBC1D8, MGST1, ITM2C, RAB27A, TRPM4, SPPL2A, GLYAT, PRAM1, KCNAB2, CHRFAM7A, MBTPS1, EGFL7, DOK3, CRYBG3, STX1A,
BTG1, TBC1D4, BNC2, EMILIN2, SCD5, CLCF1, SEMA4A, RAB3D, CD163L1, MYOF, PSEN2, PHKA2, SLC6A8, ATG7, CLEC12A, CNTNAP4, PIMREG, PTPRA, LAMC1, TUBB2B, NXPE3, ATXN1, CTNNAL1, INSIG2, EVI2B,
MAP3K5, SCML1, ATG3, SORL1, MAPT, GRK5, RAB9A, IL4R, SETDB2, HADHA, SLFN5, PRC1, BLVRA, CLU, DGKD, SH3BGRL3, LRCH1, SUN1, ITGAL, SNN, PTX3, CNN2, GSR, PLEKHN1, HENMT1,
RASSF3, RASSF4, CXCR4, STAC, IGF2BP3, RAB44, AGA, CAMSAP2, ARFGEF3, ITGA5, NPTN, PGM3, BMP8B, CNOT8, IL10RB, LRMDA, TENT5A, DENND2D, PIP4K2C, GPR35, DOP1B, RNASE2, CYTH3, CTSZ, ZNF25,
USP4, ITGA7, ARL8B, CASK, CCNO, UGGT2, CCL5, ERN1, PHYH, APOBEC3B, RAB32, GFPT1, NAAA, NCF2, TUFT1, ITPKA, C19orf38, ABCD1, RNF4, P2RY2, ADAM11, KIF3B, TBC1D20, TIMP1, RRM2,
FUCA2, OAT, ECE1, CTSG, VPS16, COLQ, IL6R, S1PR3, CBR1, PLD2, WNT6, IARS2, GLIS2, ACTR3, ZC3H6, ABTB3, HNRNPC, HS1BP3, GALE, PPIC, ANKRD44, TGIF1, DYNLT3, PIWIL4, INPP4A,
NAGK, IFFO2, KDM7A, ASAH1, OTULINL, ANLN, STK17B, MCTP1, TGFBR2, LY75-CD302, CA5B, REEP5, OS9, CR1, ERLIN1, PLA2G15, EOGT, LAPTM5, KIF4A, IAH1, ALOX5AP, MMP2, EDEM1, PLXNA3, ITGA6,
MGST3, ASS1, S100A8, RUNX2, RSPH3, MEIS1, UAP1L1, ITSN1, LRRC25, SEPTIN10, PIK3AP1, CDYL2, HOMER2, TP53INP2, SIRPA, LGALS12, KIF5C, S100A11, COMMD3-BMI1, CYP51A1, PLAUR, NSFL1C, TM9SF2, MDGA1, CCNB1,
TENT5C, PON2, TDRD7, INKA2, CAMK2D, NPTX2, PRSS12, CES1, OSBPL1A, S100A10, MKNK1, RAB20, SORCS2, INSIG1, PRKCD, MARCO, RNASET2, DENND3, PDE1B, CLCC1, PAPSS1, BCL11B, UBE2A, RIPK3, ARHGAP30,
CLEC2A, THBD, TMEM255B, TPM4, LONRF3, PTGER4, GPR157, UNC5A, HERPUD2, STOX2, ALAS1, PRNP, VAMP7, SLC22A16, TMX4, TYROBP, UNC5C, KIF2C, EPDR1, P4HB, MKNK2, ADAMTSL4, EGLN1, DISP3, WWC3,
PLPPR2, CDC25B, RNASEH1, NOMO3, RRAGC, XAGE1A, NEDD4L, ALDH3B1, AZU1, APLP2, THEMIS2, RHOU, CAP1, TNFSF13B, PDZD11, ZNF804A, BCL6, FCGR2A, EML1, AK2, DISC1, HBEGF, OPLAH, NBPF20, GALNT6,
HOXA13, TPM1, GGA2, EEPD1, RTN4, PTPRU, ELMO2, TARS3, TSNAX, IFI30, RRAGD, SYNE3, TLR2, SERPINB8, SRGN, PINK1, PRDX2, NLRP3, DNAJC3, AP1S2, LAMP2, VLDLR, IGBP1, AGTPBP1, SLC25A46,
RORB, EPAS1, PGM1, DMXL2, HEXB, NEO1, RAB1A, GPRIN3, CALHM2, ANKLE1, HOMER3, YOD1, TBC1D2, PNPLA8, IL18, MFSD2A, NBPF3, SLC38A1, POFUT1, ZDHHC2, P2RX1, SGK1, ZNF506, HEG1, RAB31,
HADHB, GLB1, NABP1, NPC2, PLP2, TBC1D9, HIP1, INAVA, SFXN3, H2AZ2, KREMEN1, CUEDC1, SLC67A1, SQSTM1, MSRB3, CD300C, PITPNC1, PXK, NT5DC3, ZSCAN16, GPR153, PDPK1, SLCO3A1, DGKG, NRGN,
IVNS1ABP, NFAM1, EDEM2, HIBADH, SLC4A7, SH3KBP1, GPSM2, MAMLD1, MAP3K13, SLFN13, DAGLA, SATB2, NNT, NXPH4, TIMP2, AGRN, MT1E, HNMT, ZFP92, AMPH, MGLL, GLCCI1, DYSF, HPSE, RBMS1,
LGALS3, CDKN3, SEZ6L2, METRNL, KBTBD11, CTSD, MGAT5, LMO7, SMARCD3, TP53I11, MYD88, ELOVL3, CEBPE, PLTP, FCGRT, SOAT1, HCST, KCTD7, CLSTN1, SLFN11, INSR, GBA1, ABAT, KLF6, PPP3R1,
SLC25A29, USP48, GPC1, RAP1GAP2, F8, ANPEP, STX11, ICOSLG, B2M, RGS12, RASA3, ARHGEF18, RPS6KA2, RERE, LYST, ITPR3, DENND5A, ACD, SEMA4C, ARHGAP17, TRERF1, TSC22D3, CNNM4, APAF1, LILRA6,
PLXNC1, SLC44A1, FAM81A, IGFBP7, NHSL2, RCBTB2, TMEM127, C1orf162, STK4, KCNQ1, ELANE, CCDC15, OSBPL5, HSBP1L1, C5AR1, NUDT19, ATP6AP2, FIG4, LHX2, SMAD3, PGPEP1, TMSB4X, ACSF2, RTL6, GNS,
DNAJC5, ANXA4, ABHD17C, TXNIP, NBPF8, HERC5, JUN, PAG1, PLA2G4A, SKAP2, GDPD5, GALNT14, PLOD1, CPVL, SERPINB2, GPCPD1, CDKN2D, MX2, SCARF2, RTL8A, BTBD6, DLX1, ASRGL1, CYBRD1, ITGAX,
ICAM1, S100A4, CHAMP1, CTSA, REPS2, GALNS, MVP, RASD2, LMNA, SUN2, VIM, PCBP4, ADPGK, NPAS1, LPXN, NONO, CST7, DMPK, IL10RA, NPC1, TSG101, TPCN1, OCRL, OGG1, MEGF9,
FCER1G, PHACTR3, PRXL2B, UACA, FLVCR2, ABHD8, CAB39L, FAM135A, MYO5A, OSBPL2, LRP3, TMEM71, IRS2, ABCA3, SH3BP5, ECM1, SCPEP1, CTSO, ARHGEF25, CHSY1, SNTB1, SMAD7, APMAP, FGD4, HMOX1,
MYRF, TPST1, TLN2, TMEM38A, NR2F2, TNFRSF14, ARID3A, PODXL, WDR26, SLC38A12, PYGL, GLIPR2, QSOX1, AAK1, CPQ, CD4, ARL3, PODXL2, RTL8C, CD300LF, PLOD3, PLEK, TNFRSF1B, AURKA, GOLM1,
SLC1A4, NCF1, NPTXR, B3GNT5, STX3, GATA6, FRMD3, NXF3, EIF4E3, MOSPD3, ADAMTS7, SLC25A12, ZDHHC18, ADRB2, SUCNR1, ANXA2, PRKCB, GRK3, DCBLD2, RNASE3, NRBP1, PBK, CIDEB, FUT4, STRIP2,
CYRIA, HEBP2, PALLD, PIK3C3, AGTRAP, CDK20, GPR160, SMIM14, ZNF75A, ANXA6, SLC37A2, AKT3, AACS, KHNYN, PPFIA1, PREX1, CRYBG1, AHNAK, UBQLN2, PSTPIP1, GMIP, FLNA, CCDC92, BHLHE40, LYZ,
CCSAP, SRGAP2B, MT1G, FOSL2, ANXA1, CRISPLD2, CPEB4, PDE8A, GRIN2D, IDH1, DPYD, IRAK2, PITPNM1, NDRG1, ID2, CRYL1, PLAU, ANXA5, MAP3K12, GM2A, IL32, ZNF280D, ZCCHC24, CDR2, ZNF185,
JAZF1, RALGAPA2, DLK1, CSF3R, NTAN1, MYO1F, ITGA4, UXS1, TPX2, SPA17, IQGAP1, SYAP1, NCAM1, SH3PXD2A, TAX1BP1, CDON, TSPAN18, IRF2BP2, VEGFA, CSGALNACT2, DLL1, ST3GAL1, SLC9D1, TPRG1L, MROH1,
ADARB1, GATM, PLEKHB2, MAP4K4, COQ10B, ENC1, GNG7, ACACB, LAIR1, TSHZ3, EPHX1, NCEH1, TNFRSF19, MAN2B2, IL17RA, ARHGEF40, SOWAHD, IGF2R, C1orf198, RASSF2, GPR132, SEC24D, PLCB1, TMSB10, LASP1,
SPINT1, PRAF2, PLIN2, FBXO25, OSTF1, ATP10D, FA2H, DOCK9, SERPINA1, ADI1, TMOD2, LILRB1, STK39, DHX34, GPR176, NKG7, GPR180, CDC42EP3, CYP46A1, KLRF2, PTPDC1, TRA2A, MDH1, PER3, PCSK5,
TMEM121B, CLEC1B, PM20D2, HAT1, SULT1A1, XK, PTPRE, HMGN2, SPSB1, CCNA1, MSL3B, MANBA, LRPAP1, PALM2AKAP2, CD36, RAB27B, FBXL16, PGAP1, GLUL, SLC25A37, ATP6V1B2, CYTH2, FOXO1, MVB12B, CCDC78,
PTPRJ, ITGB1, NEURL1B, SUCLG2, GCLC, RIBC2, ZBTB7B, GOLGA2, LACTB, NACC2, LILRA1, PPM1B, MYL12A, MAST3, RRAS, FAM20C, ACOX2, SCO2, MFSD6, TNS3, DNAJA4, KIAA0319L, MPP7, DYNC1I2, FERMT1,
C3, COX8C, HS3ST2, B4GALT5, MYO10, TCFL5

Down-regulated or lower (619):
AARS1, ABCA5, ABCB1, ABCD4, ACSL5, ACSM3, ADAMTS14, ADAMTS4, ADCY6, ADGRG5, ADH1C, ADORA2A, AFAP1L2, AFMID, AGPAT4, AK4, AKAP6, AKR1B1, ALDH1A1, ALDH5A1, ALG3, ANGPT2, ANGPTL6, AP3M2, APBA2,
APEX1, APOL1, AQP3, ARHGAP15, ARHGEF5, ARMCX3, ARMCX6, ASH2L, ASNS, ATF4, ATF6, ATL1, ATP10A, ATP1A3, ATP6V0A1, ATP6V0A2, ATPAF1, ATXN10, AUTS2, AVPR1B, B3GNT3, BACE2, BATF2, BCAT1, BCCIP,
BCL2L1, BICD1, BIRC5, BIVM, BLMH, BNIP3, BPIFB3, BRD8, BTBD3, BTG3, BTN3A3, BYSL, C8orf33, CA2, CA8, CABLES1, CACNA2D4, CARMIL2, CASKIN2, CASP4, CASS4, CAVIN2, CBFA2T3, CBX1, CCDC125,
CCDC47, CCDC86, CCKBR, CCNB1IP1, CCND2, CCRL2, CCT2, CD200, CD24, CD244, CD38, CD40, CD59, CD74, CD79A, CDC25A, CDC42SE2, CDC6, CDCP1, CDK2AP1, CDKAL1, CERS4, CFH, CHD7, CHST10,
CHURC1-FNTB, CIITA, CIPC, CLDN23, CLEC9A, CLIC2, CLIC5, CLNS1A, CLSTN3, CMPK2, CNKSR3, COL23A1, COL27A1, COL2A1, COL5A1, COPS3, CPA4, CPXM1, CRACD, CRISPLD1, CRMP1, CSF1, CSF2RB, CSTF2T, CSTPP1,
CTBP2, CTDSP1, CTNNA1, CTTNBP2, CXXC5, CYP1B1, CYP26B1, CYP4F2, DAPK1, DAXX, DBN1, DCAF4, DCP1B, DDC, DDX19B, DDX55, DEPP1, DEPTOR, DHX32, DIO2, DIPK1C, DNAAF3, DNAJA1, DNAJC12, DNAJC18,
DOK5, DPAGT1, DRAM1, DSCC1, DUSP22, DUSP4, DYTN, E2F3, EBAG9, EDARADD, EFNB3, EGLN3, EHD2, EI24, EIF4B, ELMO1, ELOVL6, ELOVL7, EMG1, ENPP4, ENTREP2, ERAP2, ERG, ETF1, ETS2,
EVL, EXOSC2, F2R, FAM117A, FAM13A, FAM216A, FAM234B, FAR2, FARSB, FASTKD2, FBXO22, FCER1A, FCHSD2, FEV, FJX1, FKBP4, FNTA, FOXA2, FOXL1, FOXM1, FRAS1, FRMD4A, FRMD4B, FUT8, FZD8,
GAD1, GALM, GALNT12, GALNT18, GAR1, GARS1, GATA1, GATA2, GBP5, GCSH, GDF3, GIMAP2, GIMAP6, GINS3, GJA5, GJD3, GMPR, GNG4, GOLGA8A, GOLGA8Q, GOT2, GP1BA, GPAT3, GPR17, GPR85,
GPSM1, GRAP, GSTM2, GUCY1B1, HAPLN3, HBD, HDAC4, HDGFL3, HECA, HEYL, HLA-DPA1, HLA-DRB1, HMGA1, HNRNPA1, HNRNPLL, HOXB3, HOXB4, HOXB5, HOXB7, HOXB8, HOXB9, HPGD, HPSE2, HSH2D, HSP90AB1,
HSPA4, HSPA9, HVCN1, ICAM2, ICOS, IFI44, IFITM1, IFT172, IGF2BP2, IL1B, IL7R, INA, ING5, IPO4, IQSEC3, IRAG2, IRGM, ITM2A, ITPRIPL1, IVD, KARS1, KAT14, KAT2A, KBTBD13, KCTD11,
KCTD12, KCTD15, KIF7, KIT, KLF11, KLHL23, KNOP1, KRT18, LAPTM4B, LARS1, LCA5, LDB2, LGALS3BP, LHFPL6, LIMK2, LINGO2, LMNB1, LOC102724560, LONP1, LRP12, LSG1, LTF, MACROH2A1, MAN1A1, MAP4K1,
MARCKSL1, MARVELD1, MAX, MB21D2, MCF2L, MCM10, MCOLN2, MED28, MEIS2, METTL16, MEX3B, MFAP1, MICALL1, MLC1, MLH3, MLKL, MMRN2, MPP2, MPPED2, MRPL3, MRPL45, MRPS18B, MRPS27, MRPS7, MSI2,
MTERF4, MTHFD1L, MTMR2, MTNAP1, MTO1, MTSS2, MYC, MYCN, MYH10, MYO1D, NAT10, NAT14, NBDY, NCOA7, NCR1, NDUFA10, NEFM, NFE2, NFE2L3, NINJ2, NIP7, NIPSNAP1, NKAIN2, NKX2-3, NKX3-1,
NLE1, NOL11, NOP2, NOVA2, NRXN2, NTN1, NUDT12, OLFM1, OR2A7, P2RX5, PA2G4, PACRGL, PACS1, PAICS, PAIP2, PARP15, PATZ1, PBX2, PBX3, PCDH8, PDE6G, PDE9A, PDGFC, PDGFD, PDGFRB,
PDLIM1, PEX5, PFAS, PFKM, PGBD4, PHACTR1, PHAX, PHB2, PHC1, PIK3R5, PIM2, PKN3, PLAC8, PLEKHG3, PLK2, PLSCR1, PLXDC2, PLXNA2, PNPO, POGLUT2, POLE, POLE2, POLR1E, PPIL1, PPM1F,
PPP2CB, PRDM8, PRIM1, PRKCH, PRKCQ, PRMT3, PRMT5, PRMT6, PROS1, PRPF38B, PRR29, PRR5L, PRSS2, PSMA6, PSMD1, PSPH, PTCD3, PTGFRN, PYDC1, QPRT, QRSL1, RAB15, RAB38, RAB9B, RAD51D,
RALA, RASGRP3, RAVER2, RBM19, RBPMS, RCL1, RCN1, RFTN1, RHAG, RHEX, RHOH, RIPK2, RIPOR2, RMDN2, RNF144A, RNF214, RNF8, ROBO4, RPL7L1, RPS23, RPS6KL1, RPUSD4, RRM1, RRP8, RSAD2,
RTKN, RXYLT1, S100Z, SAMM50, SAMSN1, SCAMP5, SCARF1, SDCBP, SEC14L3, SELENOP, SELL, SEMA3A, SEMA7A, SENP3, SEPTIN2, SEPTIN6, SERF1A, SERPINB1, SERPINB6, SERPING1, SERTM2, SESN1, SET, SETD6, SFXN4,
SGPP1, SH2D2A, SH3BP4, SH3GL3, SLA2, SLC18B1, SLC19A2, SLC1A3, SLC25A2, SLC25A26, SLC25A27, SLC27A2, SLC29A1, SLC29A2, SLC2A5, SLC35F2, SLC39A14, SLC3A2, SLC40A1, SLC44A3, SLC5A6, SLC9B2, SLITRK5, SMAD6, SMIM24,
SMIM29, SMYD5, SNAPC5, SNX19, SOCS2, SOCS3, SORD, SORT1, SPARC, SPATA31C2, SPECC1, SPNS2, SPRY1, SPTA1, SRC, SRPRB, SSBP2, ST6GALNAC6, STAM, STAT5A, STAT5B, STC2, STK39, STON2, STYK1,
SUSD1, SV2A, SYNE2, SYPL1, TACR1, TAGAP, TAL1, TARBP1, TARS1, TCEAL9, TCOF1, TEK, TESPA1, TEX10, TFDP2, TFF3, TFPI, TGIF2, THTPA, TIFA, TIMP3, TM4SF1, TMEM109, TMEM144, TMEM168,
TMEM200A, TMEM233, TMEM51, TMEM92, TMEM97, TNFRSF8, TNFSF10, TNFSF8, TOMM6, TOX, TP53, TRA2B, TRAF3IP2, TRAPPC4, TRIB1, TRIM10, TRIM22, TRIM58, TRIM68, TRIP6, TRMT5, TRUB2, TSPAN7, TSR1, TTC23,
TTC27, TTC7B, TTLL12, TWNK, UBE2D2, UBE2G2, UBTF, UMPS, UNC5B, USP15, USP32, USP40, USP43, USP46, UTP18, VAMP5, VDAC1, VOPP1, WASF1, WDR12, WDR41, WT1, WWOX, XBP1, XPNPEP2,
YARS1, YARS2, YES1, YWHAE, ZBTB10, ZC4H2, ZFAND1, ZFP36L1, ZNF202, ZNF304, ZNF346, ZNF385A, ZNF395, ZNF440, ZNF488, ZNF496, ZNF586, ZNF792, ZNF823
